# CPC001 HA1E 24H-r(+)-skf-81297-10.0

Organism: Homo sapiens
Source: Enrichr library LINCS L1000 Chem Pert
Set type: genes differentially expressed after treatment with a drug or compound
Resource: https://clue.io/

Up-regulated or higher (82):
ACOX1, ADAM10, ADAMTS8, ADCY2, AKR1B1, AMPD1, ANP32A, ANXA11, APOE, APOOL, ARID4B, ARID5A, ASB6, ASRGL1, ATP2B1, ATXN2L, BCR, BTF3P11, C2CD5, CABP5, CACNB1, CAPG, CD40, CD7, CDH3,
CDHR1, CEP76, CEP83, CHD7, CHML, CLCNKB, CNPPD1, COL8A2, CPA4, CYB5B, CYP2J2, DBH, DGCR6L, DNAH9, DNASE1L2, DNPH1, DPY19L2P2, DRD2, DYNC2LI1, ENDOU, ERLIN1, GREM2, GRID2, GYS1, HNRNPAB,
IMPG1, ITGA6, ITGB5, JUN, KNOP1, LIG3, MAIP1, MNAT1, MVB12B, NOP14-AS1, NOSIP, NPAT, POLR1HASP, PPFIBP2, PPIA, PPP2R5D, PTPRF, RBM15B, RGS2, RRP8, SLC27A3, SNCA, TALDO1, TANC2, THAP11,
TRIM13, ZNF839, ZNF84, ZNHIT1, ZNRF4, ZP2, ZPBP

Down-regulated or lower (58):
- NTRK2 (neurotrophic receptor tyrosine kinase 2)
- CDK10 (cyclin dependent kinase 10)
- GJB5 (gap junction protein beta 5)
- DNASE2 (deoxyribonuclease 2, lysosomal)
- ITPR3 (inositol 1,4,5-trisphosphate receptor type 3)
- GADD45B (growth arrest and DNA damage inducible beta)
- ABCA4 (ATP binding cassette subfamily A member 4)
- ZWILCH (zwilch kinetochore protein)
- ZNF787 (zinc finger protein 787)
- ASPH (aspartate beta-hydroxylase)
- GUF1 (GTP binding elongation factor GUF1)
- AKR1A1 (aldo-keto reductase family 1 member A1)
- BATF (basic leucine zipper ATF-like transcription factor)
- NOTCH1 (notch receptor 1)
- COPZ1 (coat protein complex I subunit zeta 1)
- CEP57 (centrosomal protein 57)
- XBP1 (X-box binding protein 1)
- DSG2 (desmoglein 2)
- DECR2 (2,4-dienoyl-CoA reductase 2)
- KCNK10 (potassium two pore domain channel subfamily K member 10)
- ZXDB (zinc finger X-linked duplicated B)
- ATRX (ATRX chromatin remodeler)
- ALDH7A1 (aldehyde dehydrogenase 7 family member A1)
- ARFGAP1 (ARF GTPase activating protein 1)
- ACAA2 (acetyl-CoA acyltransferase 2)
- TERF2IP (TERF2 interacting protein)
- BMAL1 (basic helix-loop-helix ARNT like 1)
- AKIRIN2-AS1
- COPS8 (COP9 signalosome subunit 8)
- ZXDC (ZXD family zinc finger C)
- CASC3 (CASC3 exon junction complex subunit)
- YWHAH-AS1 (YWHAH antisense RNA 1)
- YRDC (yrdC N6-threonylcarbamoyltransferase domain containing)
- ABHD5 (abhydrolase domain containing 5, lysophosphatidic acid acyltransferase)
- CIZ1 (CDKN1A interacting zinc finger protein 1)
- STAMBP (STAM binding protein)
- P4HA2 (prolyl 4-hydroxylase subunit alpha 2)
- FAM184A (family with sequence similarity 184 member A)
- COPZ2 (coat protein complex I subunit zeta 2)
- ATP6V1E1 (ATPase H+ transporting V1 subunit E1)
- DENR (density regulated re-initiation and release factor)
- CLTA (clathrin light chain A)
- TCP11L1 (t-complex 11 like 1)
- ZNHIT3 (zinc finger HIT-type containing 3)
- FLJ42627 (uncharacterized LOC645644)
- C1orf56 (chromosome 1 open reading frame 56)
- COLGALT2 (collagen beta(1-O)galactosyltransferase 2)
- CDO1 (cysteine dioxygenase type 1)
- UBOX5 (U-box domain containing 5)
- AASS (aminoadipate-semialdehyde synthase)
- GRN (granulin precursor)
- CALCRL (calcitonin receptor like receptor)
- C6orf62 (chromosome 6 open reading frame 62)
- ECEL1 (endothelin converting enzyme like 1)
- CEP85 (centrosomal protein 85)
- CSN1S1 (casein alpha s1)
- ZNF821 (zinc finger protein 821)
- AIMP2 (aminoacyl tRNA synthetase complex interacting multifunctional protein 2)
